Organism: Homo sapiens
Source: Enrichr library HDSigDB Human 2021
Set type: gene signatures collected for Huntington's disease research
Resource: https://www.hdinhd.org/

Genes (147):
ABCB4, ABCB6, ABCD3, ABHD6, ACAA1, ACAA2, ACAD11, ACADL, ACADM, ACADVL, ACAT1, ACOT1, ACOT12, ACOT2, ACOT8, ACOX1, ACSL1, ADGRV1, AGPAT3, AKAP1, ALDH3A2, ANPEP, AOX1, AOX3P, ATP9A,
BCL2L15, BDH1, CALN1, CASP8, CD36, CDADC1, CHDH, CHP1, CHRNA2, CLCN4, CLSTN3, COASY, CPOX, CRAT, CREB3L3, CYP2C18, CYP2C19, CYP2C9, CYP4A11, CYP4A22, DECR1, DECR2, DGKH, DHRS4, DHRS4L1,
DHRS4L2, ECH1, ECI1, ECI2, EHHADH, ELMOD3, EPB41L4B, EPHX1, EPHX2, FABP1, FABP2, FAM107B, FAM133A, FAM133B, FAM209A, FAM209B, FCGRT, FGF21, FITM1, FITM2, G0S2, GID4, GLUL, GOLM2, GPAT3,
GPR108, GPR135, HACL2, HADHA, HAO1, HMGCL, HMGCS2, HSD17B11, HSD17B4, HSDL2, IARS2, KHDRBS3, LCAT, LGALS4, MAP3K15, MARCHF2, MMADHC, MMD, MOCS1, MOGAT1, NCEH1, NFE2L1, NLN, NNT, NPR2,
NXPE2, OPLAH, PANK1, PAQR7, PARVA, PCSK6, PCTP, PDILT, PDZRN3, PEX11A, PEX19, PISD, PLA2G6, PLIN2, PMM1, PNLDC1, POC1B, PON2, PPP2R5C, PXMP4, QPCT, RAB30, RETSAT, RTF2, SCP2,
SEMA5B, SLC13A4, SLC17A1, SLC22A23, SLC22A5, SLC25A20, SLC27A2, SPAG4, STMP1, SUMF1, TGOLN2, TLCD4, TMED5, TPM2, TPP1, TTPA, UBE2E2, UNC79, VNN1, VWA8, WDR93, WSB2

Gene set: Liver RNA M43 Module (Ivory) PMID26900923
Study: PMID:26900923
